# Salicylic acid_A-427

Organism: Homo sapiens
Source: Harmonizome dataset Tahoe Therapeutics Tahoe 100M Perturbation Atlas
Set type: drug perturbation
Association: gene-drug perturbation associations by differential expression of gene following drug perturbation
Measurement: gene expression by RNA-seq

Salicylic acid perturbation in A-427 cell line (Tahoe Therapeutics)

Increased expression (100):
- HSP90AB1 (heat shock protein 90 alpha family class B member 1)
- YAP1 (Yes1 associated transcriptional regulator)
- HSP90AA1 (heat shock protein 90 alpha family class A member 1)
- SCD (stearoyl-CoA desaturase)
- HMGA2 (high mobility group AT-hook 2)
- RRM2 (ribonucleotide reductase regulatory subunit M2)
- INTS6 (integrator complex subunit 6)
- ERC1 (ELKS/RAB6-interacting/CAST family member 1)
- ERO1A (endoplasmic reticulum oxidoreductase 1 alpha)
- ANXA1 (annexin A1)
- PPP6R3 (protein phosphatase 6 regulatory subunit 3)
- NHSL1 (NHS like 1)
- CRIM1 (cysteine rich transmembrane BMP regulator 1)
- ZNF638 (zinc finger protein 638)
- ADIPOR2 (adiponectin receptor 2)
- ITGB1 (integrin subunit beta 1)
- HNRNPA2B1 (heterogeneous nuclear ribonucleoprotein A2/B1)
- IGF2BP3 (insulin like growth factor 2 mRNA binding protein 3)
- DST (dystonin)
- FXR1 (FMR1 autosomal homolog 1)
- DIP2B (DIP2 acetate--CoA ligase B (putative))
- PCBP2 (poly(rC) binding protein 2)
- HNRNPH1 (heterogeneous nuclear ribonucleoprotein H1)
- DYNC1H1 (dynein cytoplasmic 1 heavy chain 1)
- HUWE1 (HECT, UBA and WWE domain containing E3 ubiquitin protein ligase 1)
- EIF4A2 (eukaryotic translation initiation factor 4A2)
- GSK3B (glycogen synthase kinase 3 beta)
- TRIO (trio Rho guanine nucleotide exchange factor)
- WWOX (WW domain containing oxidoreductase)
- PITPNC1 (phosphatidylinositol transfer protein cytoplasmic 1)
- TPI1 (triosephosphate isomerase 1)
- TBL1XR1 (TBL1X/Y related 1)
- P4HA1 (prolyl 4-hydroxylase subunit alpha 1)
- PIK3R3 (phosphoinositide-3-kinase regulatory subunit 3)
- RBM39 (RNA binding motif protein 39)
- MBNL1 (muscleblind like splicing regulator 1)
- PRELID2 (PRELI domain containing 2)
- PRKCE (protein kinase C epsilon)
- PTGES3 (prostaglandin E synthase 3)
- RNF213 (ring finger protein 213)
- NIPBL (NIPBL cohesin loading factor)
- KTN1 (kinectin 1)
- HERC4 (HECT and RLD domain containing E3 ubiquitin protein ligase 4)
- SPTBN1 (spectrin beta, non-erythrocytic 1)
- HSPA9 (heat shock protein family A (Hsp70) member 9)
- BRD2 (bromodomain containing 2)
- PEG10 (paternally expressed 10)
- ERO1B (endoplasmic reticulum oxidoreductase 1 beta)
- EIF4G1 (eukaryotic translation initiation factor 4 gamma 1)
- KMT2E (lysine methyltransferase 2E (inactive))
- HSPD1 (heat shock protein family D (Hsp60) member 1)
- PCDH9 (protocadherin 9)
- SPATS2 (spermatogenesis associated serine rich 2)
- TNRC6B (trinucleotide repeat containing adaptor 6B)
- EZH2 (enhancer of zeste 2 polycomb repressive complex 2 subunit)
- LDHA (lactate dehydrogenase A)
- ZSWIM6 (zinc finger SWIM-type containing 6)
- POTEF (POTE ankyrin domain family member F)
- ASPH (aspartate beta-hydroxylase)
- DENND5A (DENN domain containing 5A)
- HSPA8 (heat shock protein family A (Hsp70) member 8)
- APLP2 (amyloid beta precursor like protein 2)
- HSPH1 (heat shock protein family H (Hsp110) member 1)
- HNRNPA1 (heterogeneous nuclear ribonucleoprotein A1)
- SETD5 (SET domain containing 5)
- TBC1D5 (TBC1 domain family member 5)
- MACF1 (microtubule actin crosslinking factor 1)
- SYNE2 (spectrin repeat containing nuclear envelope protein 2)
- CSNK1A1 (casein kinase 1 alpha 1)
- SSH2 (slingshot protein phosphatase 2)
- AFF4 (ALF transcription elongation factor 4)
- XPO1 (exportin 1)
- VPS8 (VPS8 subunit of CORVET complex)
- HIVEP2 (HIVEP zinc finger 2)
- PSMD2 (proteasome 26S subunit ubiquitin receptor, non-ATPase 2)
- AGAP1 (ArfGAP with GTPase domain, ankyrin repeat and PH domain 1)
- KDM4C (lysine demethylase 4C)
- LRPPRC (leucine rich pentatricopeptide repeat containing)
- INTS4 (integrator complex subunit 4)
- CTBP2 (C-terminal binding protein 2)
- MED13L (mediator complex subunit 13L)
- HNRNPC (heterogeneous nuclear ribonucleoprotein C)
- RAB7A (RAB7A, member RAS oncogene family)
- SPDYA (speedy/RINGO cell cycle regulator family member A)
- TOP2A (DNA topoisomerase II alpha)
- ASXL1 (ASXL transcriptional regulator 1)
- USP9X (ubiquitin specific peptidase 9 X-linked)
- ARL15 (ARF like GTPase 15)
- EIF4G2 (eukaryotic translation initiation factor 4 gamma 2)
- PTK2 (protein tyrosine kinase 2)
- PAFAH1B1 (platelet activating factor acetylhydrolase 1b regulatory subunit 1)
- REV3L (REV3 like, DNA directed polymerase zeta catalytic subunit)
- STAG2 (STAG2 cohesin complex component)
- NUFIP2 (nuclear FMR1 interacting protein 2)
- HELZ (helicase with zinc finger)
- UBAP2L (ubiquitin associated protein 2 like)
- DIAPH3 (diaphanous related formin 3)
- ASAP1 (ArfGAP with SH3 domain, ankyrin repeat and PH domain 1)
- PAPOLA (poly(A) polymerase alpha)
- PRKDC (protein kinase, DNA-activated, catalytic subunit)

Decreased expression (100):
VIM, SEMA3A, SLC38A2, AREG, TMSB10, ZBTB20, DPYD, CELF2, SMURF2, MYL12B, STARD4, PCDH7, TMEM41B, RPL11, CLDN1, RPL26, DLC1, GAPDH, RPL37, BCHE, RPS6, DCBLD2, LRRTM4, NFE2L2, ERBB4,
BIRC2, BIRC3, IFIH1, RPS24, ITGBL1, KLF6, TXNRD1, NR5A2, RPS27A, NLN, NCEH1, RPLP1, RPS13, RPL34, EIF1, ANKUB1, RASA2, SERPINB2, TPT1, ARL5B, SBF2, MATR3, SLC25A36, TIGAR, SPIRE1,
ZNF804A, GJA1, EIF5B, MYL12A, PHF14, KPNB1, RPLP0, RAP1GDS1, UBE2D2, RASAL2, RPLP2, PHLDA1, RTN4, ZFR, CUBN, TUBB6, ANKRD12, RPL5, RPS5, RPL12, EGLN1, RPL9, RPL7A, RAI14, SERPINA2,
SLC25A3, HSPA5, CARD16, FOXK2, TSPAN5, BOD1L1, CCN2, RPS16, CHCHD2, RPS21, TCERG1, GNAI1, RPL35A, RPS2, UGCG, RPS27, ARL6IP1, EGR1, GNL3, ZDHHC2, CHD1, SRGAP1, MAN2A1, NCOR1, NKTR
